Organism: Homo sapiens
Source: Enrichr library LINCS L1000 Chem Pert
Set type: genes differentially expressed after treatment with a drug or compound
Resource: https://clue.io/

Up-regulated or higher (151):
ABCA5, ABCD3, ABR, ADCY2, ADH5, ADRA1A, AKAP8L, AKAP9, ALMS1, ANKRD10, APBB2, APEH, APMAP, APOE, AQP1, ARHGAP35, ARHGEF15, ARHGEF3, ARID4B, ARMC1, ARPC2, ASB4, ASIC2, ASRGL1, ATG9A,
ATP1A1, ATP6V0E1, AURKA, BAP1, BBX, BSPRY, C5, CAPN10, CAPRIN1, CAPZA2, CARMIL1, CBLL1, CCDC144A, CCDC25, CCHCR1, CCL25, CCND1, CD40, CD44, CDHR1, CDV3, CMAS, CNOT3, COQ8A, CPD,
CPOX, CREB1, CREB3L1, CRISP1, CTSZ, CYP51A1, DICER1, DLEC1, DMWD, DNAI2, DPF2, DVL1, EEF1A2, EIF1AX, EN1, ERG, ERLIN1, ESR1, FBXL12, FOXC2, FRMPD1, FZD9, GABRB3, GYPA, HDC,
HEBP1, HEMK1, HIGD1B, HIGD2A, HLF, HLTF, HNF4G, HOMER2, HSD17B11, HSP90B1, HSPH1, ICOS, IFI44L, IGHM, IL6ST, INF2, ITGA10, ITGA8, ITGB4, ITPR1, ITSN1, JAK3, JMJD7, KBTBD2, KCNJ12,
KIF22, LAP3, LHX1, MAPRE3, MELK, MPC2, MYBL2, NABP1, NFATC3, NOTCH1, NQO2, NR0B1, NR0B2, NR3C1, NR4A3, NREP, PAX4, PHGDH, PHKB, PLCE1, PLS1, PLXNA1, POLR1HASP, PPP1CC, PPP1R14B,
PSG3, PSMB8, PTK2B, PTMA, RAD23A, REG1CP, RFPL2, RFX1, RGS9, RHOV, SEC63, SLC27A3, SMYD3, STIMATE, SYNGR3, TADA3, TAX1BP1, TBXA2R, TGFB2, TLCD3A, TNK2, UBE2C, UBE3B, VAV3, ZNF512B,
ZNF586

Down-regulated or lower (78):
- ADK (adenosine kinase)
- CD8B (CD8 subunit beta)
- COPB2 (coat protein complex I subunit beta 2)
- ZNF862 (zinc finger protein 862)
- JMJD6 (jumonji domain containing 6, arginine demethylase and lysine hydroxylase)
- CDKL5 (cyclin dependent kinase like 5)
- STX4 (syntaxin 4)
- ACOT7 (acyl-CoA thioesterase 7)
- LPGAT1 (lysophosphatidylglycerol acyltransferase 1)
- FERMT2 (FERM domain containing kindlin 2)
- ARHGDIB (Rho GDP dissociation inhibitor beta)
- SSBP2 (single stranded DNA binding protein 2)
- ADAM3A (ADAM metallopeptidase domain 3A (pseudogene))
- PGM1 (phosphoglucomutase 1)
- HLA-DMA (major histocompatibility complex, class II, DM alpha)
- PAX8 (paired box 8)
- HAMP (hepcidin antimicrobial peptide)
- TLR4 (toll like receptor 4)
- BEND5 (BEN domain containing 5)
- HROB (homologous recombination factor with OB-fold)
- DRAM1 (DNA damage regulated autophagy modulator 1)
- BABAM2 (BRISC and BRCA1 A complex member 2)
- FBXW4P1 (F-box and WD repeat domain containing 4 pseudogene 1)
- GPR25 (G protein-coupled receptor 25)
- ELMO1 (engulfment and cell motility 1)
- BNIP3L (BCL2 interacting protein 3 like)
- DIAPH1 (diaphanous related formin 1)
- CYFIP2 (cytoplasmic FMR1 interacting protein 2)
- ZNF83 (zinc finger protein 83)
- FOXG1 (forkhead box G1)
- PTPRJ (protein tyrosine phosphatase receptor type J)
- ZNF821 (zinc finger protein 821)
- APAF1 (apoptotic peptidase activating factor 1)
- OXCT1 (3-oxoacid CoA-transferase 1)
- ZWINT (ZW10 interacting kinetochore protein)
- SCAND1 (SCAN domain containing 1)
- ACO2 (aconitase 2)
- CASP3 (caspase 3)
- CTNNAL1 (catenin alpha like 1)
- RAB31 (RAB31, member RAS oncogene family)
- CRB1 (crumbs cell polarity complex component 1)
- EGFR (epidermal growth factor receptor)
- RTN2 (reticulon 2)
- BPIFA1 (BPI fold containing family A member 1)
- H2AC8 (H2A clustered histone 8)
- CLINT1 (clathrin interactor 1)
- YWHAB (tyrosine 3-monooxygenase/tryptophan 5-monooxygenase activation protein beta)
- CTTN (cortactin)
- GABRA4 (gamma-aminobutyric acid type A receptor subunit alpha4)
- HAND2 (heart and neural crest derivatives expressed 2)
- DNAJB1 (DnaJ heat shock protein family (Hsp40) member B1)
- ATP5MJ (ATP synthase membrane subunit j)
- BARX2 (BARX homeobox 2)
- ARID5B (AT-rich interaction domain 5B)
- ADRB3 (adrenoceptor beta 3)
- LINC01565 (long independently transcribed non-coding RNA 1565)
- RPN1 (ribophorin I)
- FBN1 (fibrillin 1)
- CLN3 (CLN3 lysosomal/endosomal transmembrane protein, battenin)
- KIF14 (kinesin family member 14)
- ACKR2 (atypical chemokine receptor 2)
- ETHE1 (ETHE1 persulfide dioxygenase)
- DHRS2 (dehydrogenase/reductase 2)
- H1-1 (H1.1 linker histone, cluster member)
- CD47 (CD47 molecule)
- IFRD2 (interferon related developmental regulator 2)
- C1orf56 (chromosome 1 open reading frame 56)
- CNTFR (ciliary neurotrophic factor receptor)
- ASB1 (ankyrin repeat and SOCS box containing 1)
- ZSCAN2 (zinc finger and SCAN domain containing 2)
- CLIC1 (CLIC family member 1)
- EBLN2 (endogenous Bornavirus like nucleoprotein 2)
- DEGS1 (delta 4-desaturase, sphingolipid 1)
- STAT5B (signal transducer and activator of transcription 5B)
- EED (embryonic ectoderm development)
- COL8A1 (collagen type VIII alpha 1 chain)
- CCN2 (cellular communication network factor 2)
- DAXX (death domain associated protein)

Set: CPC006 EFO27 6H-mw-ras12-10.0
